CPC002 PC3 24H-skatole-10.0
Homo sapiens, Enrichr library LINCS L1000 Chem Pert

Set type: genes differentially expressed after treatment with a drug or compound
Resource: https://clue.io/

Up-regulated or higher (28):
ABCC3, ABHD2, ACAT2, ACOX1, AHNAK, AMZ2, APEH, ATP2B3, BAZ2A, CAPZB, CDC5L, CDHR1, CNPPD1, DBH, DCUN1D4, EPRS1, ERLIN1, FAM13B, GYG2, HEBP1, HEXB, HNRNPH2, HOXA11, IGHM, KDSR,
NOP14-AS1, UTP25, ZWINT

Down-regulated or lower (40):
ZNF839, DDR2, CHMP1A, ZPBP, ZSCAN12, ZSCAN16, ZNF84, CHCHD7, DLEC1, PPIA, COPZ1, POLR1HASP, APOBEC3A, SKA1, ZZEF1, ATP6V0E1, DRAM1, PIN1P1, PGAM1, ZYX, ZP2, SLC5A6, ARHGAP19, INTS3, ZRSR2,
ITIH4, IDH2, ZNF93, TCF12, IL22RA1, ZNF787, QTMAN, ZNHIT1, CEP85, ZNHIT3, ZZZ3, ZNRF4, NFKBIE, XK, IER3IP1
